Organism: Homo sapiens
Source: Harmonizome dataset Tahoe Therapeutics Tahoe 100M Perturbation Atlas
Set type: drug perturbation
Association: gene-drug perturbation associations by differential expression of gene following drug perturbation
Measurement: gene expression by RNA-seq

Increased expression (100):
- AKAP12 (A-kinase anchoring protein 12)
- HSP90AB1 (heat shock protein 90 alpha family class B member 1)
- PDE4D (phosphodiesterase 4D)
- THSD4 (thrombospondin type 1 domain containing 4)
- HSP90AA1 (heat shock protein 90 alpha family class A member 1)
- HNRNPA2B1 (heterogeneous nuclear ribonucleoprotein A2/B1)
- HMGA2 (high mobility group AT-hook 2)
- HERC4 (HECT and RLD domain containing E3 ubiquitin protein ligase 4)
- EIF4G3 (eukaryotic translation initiation factor 4 gamma 3)
- ZSWIM6 (zinc finger SWIM-type containing 6)
- ITGB1 (integrin subunit beta 1)
- GRAMD1B (GRAM domain containing 1B)
- TRIO (trio Rho guanine nucleotide exchange factor)
- DOCK5 (dedicator of cytokinesis 5)
- DST (dystonin)
- EEF2 (eukaryotic translation elongation factor 2)
- KCNMA1 (potassium calcium-activated channel subfamily M alpha 1)
- ANO6 (anoctamin 6)
- NFAT5 (nuclear factor of activated T cells 5)
- VIM (vimentin)
- PRKDC (protein kinase, DNA-activated, catalytic subunit)
- KPNA4 (karyopherin subunit alpha 4)
- DNAJA1 (DnaJ heat shock protein family (Hsp40) member A1)
- HIVEP2 (HIVEP zinc finger 2)
- SYNE2 (spectrin repeat containing nuclear envelope protein 2)
- YBX3 (Y-box binding protein 3)
- MDGA2 (MAM domain containing glycosylphosphatidylinositol anchor 2)
- MCL1 (MCL1 apoptosis regulator, BCL2 family member)
- OSMR (oncostatin M receptor)
- SFPQ (splicing factor proline and glutamine rich)
- SEMA3C (semaphorin 3C)
- CSGALNACT1 (chondroitin sulfate N-acetylgalactosaminyltransferase 1)
- SVIL (supervillin)
- FMNL2 (formin like 2)
- HSPD1 (heat shock protein family D (Hsp60) member 1)
- ASAP1 (ArfGAP with SH3 domain, ankyrin repeat and PH domain 1)
- HSPA8 (heat shock protein family A (Hsp70) member 8)
- PDLIM5 (PDZ and LIM domain 5)
- IGF1R (insulin like growth factor 1 receptor)
- DNAJC5 (DnaJ heat shock protein family (Hsp40) member C5)
- SLC38A2 (solute carrier family 38 member 2)
- HOMER1 (homer scaffold protein 1)
- DENND5B (DENN domain containing 5B)
- ZFAND3 (zinc finger AN1-type containing 3)
- JMJD1C (jumonji domain containing 1C)
- KRT18 (keratin 18)
- RIMS2 (regulating synaptic membrane exocytosis 2)
- EIF2AK2 (eukaryotic translation initiation factor 2 alpha kinase 2)
- LDHA (lactate dehydrogenase A)
- IL6ST (interleukin 6 cytokine family signal transducer)
- EXOC4 (exocyst complex component 4)
- KTN1 (kinectin 1)
- NPM1 (nucleophosmin 1)
- IMMP2L (inner mitochondrial membrane peptidase subunit 2)
- TXNRD1 (thioredoxin reductase 1)
- NIPBL (NIPBL cohesin loading factor)
- FBXO11 (F-box protein 11)
- PTPRN2 (protein tyrosine phosphatase receptor type N2)
- TPM3 (tropomyosin 3)
- RPS4X (ribosomal protein S4 X-linked)
- CDK17 (cyclin dependent kinase 17)
- WWOX (WW domain containing oxidoreductase)
- PPP6R3 (protein phosphatase 6 regulatory subunit 3)
- EIF4G2 (eukaryotic translation initiation factor 4 gamma 2)
- ATXN1 (ataxin 1)
- SIPA1L1 (signal induced proliferation associated 1 like 1)
- MCTP1 (multiple C2 and transmembrane domain containing 1)
- BZW1 (basic leucine zipper and W2 domains 1)
- ACTN1 (actinin alpha 1)
- GPHN (gephyrin)
- ELL2 (elongation factor for RNA polymerase II 2)
- ZCCHC7 (zinc finger CCHC-type containing 7)
- ERC1 (ELKS/RAB6-interacting/CAST family member 1)
- AFF3 (ALF transcription elongation factor 3)
- EIF3A (eukaryotic translation initiation factor 3 subunit A)
- WDR70 (WD repeat domain 70)
- AGO2 (argonaute RISC catalytic component 2)
- SMURF2 (SMAD specific E3 ubiquitin protein ligase 2)
- SNAP25 (synaptosome associated protein 25)
- NF1 (neurofibromin 1)
- ITGA2 (integrin subunit alpha 2)
- FUS (FUS DNA/RNA binding protein)
- PMEPA1 (prostate transmembrane protein, androgen induced 1)
- VMP1 (vacuole membrane protein 1)
- PTK2 (protein tyrosine kinase 2)
- WNT2B (Wnt family member 2B)
- PARP14 (poly(ADP-ribose) polymerase family member 14)
- HUWE1 (HECT, UBA and WWE domain containing E3 ubiquitin protein ligase 1)
- RBFOX2 (RNA binding fox-1 homolog 2)
- MYH9 (myosin heavy chain 9)
- EEF1A1 (eukaryotic translation elongation factor 1 alpha 1)
- IGF2BP3 (insulin like growth factor 2 mRNA binding protein 3)
- SMYD3 (SET and MYND domain containing 3)
- RBM39 (RNA binding motif protein 39)
- TRIM59 (tripartite motif containing 59)
- HNRNPA1 (heterogeneous nuclear ribonucleoprotein A1)
- SLC4A7 (solute carrier family 4 member 7)
- WNK1 (WNK lysine deficient protein kinase 1)
- SPTAN1 (spectrin alpha, non-erythrocytic 1)
- PRRC2C (proline rich coiled-coil 2C)

Decreased expression (100):
- GAPDH (glyceraldehyde-3-phosphate dehydrogenase)
- ATP1B3 (ATPase Na+/K+ transporting subunit beta 3)
- PTMA (prothymosin alpha)
- TFPI2 (tissue factor pathway inhibitor 2)
- RPL37A (ribosomal protein L37a)
- RPL35A (ribosomal protein L35a)
- MT2A (metallothionein 2A)
- SLC2A3 (solute carrier family 2 member 3)
- RPS21 (ribosomal protein S21)
- HSPA5 (heat shock protein family A (Hsp70) member 5)
- GOLGA4 (golgin A4)
- RPS29 (ribosomal protein S29)
- WSB1 (WD repeat and SOCS box containing 1)
- NLGN1 (neuroligin 1)
- TMSB10 (thymosin beta 10)
- TPM2 (tropomyosin 2)
- USP36 (ubiquitin specific peptidase 36)
- RPL12 (ribosomal protein L12)
- RPL31 (ribosomal protein L31)
- TMEM165 (transmembrane protein 165)
- GLG1 (golgi glycoprotein 1)
- RPLP2 (ribosomal protein lateral stalk subunit P2)
- IER3 (immediate early response 3)
- RPL37 (ribosomal protein L37)
- HLA-B (major histocompatibility complex, class I, B)
- ANKRD12 (ankyrin repeat domain 12)
- RABGEF1 (RAB guanine nucleotide exchange factor 1)
- EFNA1 (ephrin A1)
- STAT3 (signal transducer and activator of transcription 3)
- CAVIN1 (caveolae associated protein 1)
- MON2 (MON2 regulator of endosome-to-Golgi trafficking)
- LRRC23 (leucine rich repeat containing 23)
- RPL11 (ribosomal protein L11)
- PCLO (piccolo presynaptic cytomatrix protein)
- RPL36 (ribosomal protein L36)
- FSCN1 (fascin actin-bundling protein 1)
- RPL9 (ribosomal protein L9)
- ZFR (zinc finger RNA binding protein)
- SCD (stearoyl-CoA desaturase)
- RPL26 (ribosomal protein L26)
- OGA (O-GlcNAcase)
- FBXO34 (F-box protein 34)
- TEX14 (testis expressed 14, intercellular bridge forming factor)
- PHF10 (PHD finger protein 10)
- TPT1 (tumor protein, translationally-controlled 1)
- RPL28 (ribosomal protein L28)
- RPS16 (ribosomal protein S16)
- RNF38 (ring finger protein 38)
- RPS14 (ribosomal protein S14)
- WASF2 (WASP family member 2)
- NDRG1 (N-myc downstream regulated 1)
- TRIM9 (tripartite motif containing 9)
- SLC17A5 (solute carrier family 17 member 5)
- UBR5 (ubiquitin protein ligase E3 component n-recognin 5)
- PITPNC1 (phosphatidylinositol transfer protein cytoplasmic 1)
- RPS25 (ribosomal protein S25)
- RPS17 (ribosomal protein S17)
- RNF169 (ring finger protein 169)
- RASA2 (RAS p21 protein activator 2)
- CEP95 (centrosomal protein 95)
- LUC7L2 (LUC7 like 2, pre-mRNA splicing factor)
- RPS24 (ribosomal protein S24)
- ATP5F1B (ATP synthase F1 subunit beta)
- MAP3K2 (mitogen-activated protein kinase kinase kinase 2)
- RPL38 (ribosomal protein L38)
- PRKRIP1 (PRKR interacting protein 1)
- RPS19 (ribosomal protein S19)
- HLA-A (major histocompatibility complex, class I, A)
- UBE2K (ubiquitin conjugating enzyme E2 K)
- CAPZA1 (capping actin protein of muscle Z-line subunit alpha 1)
- GCC2 (GRIP and coiled-coil domain containing 2)
- KDM2B (lysine demethylase 2B)
- BBX (BBX high mobility group box domain containing)
- GOLT1B (golgi transport 1B)
- PIP5K1A (phosphatidylinositol-4-phosphate 5-kinase type 1 alpha)
- POLR2A (RNA polymerase II subunit A)
- PFKFB3 (6-phosphofructo-2-kinase/fructose-2,6-biphosphatase 3)
- ERO1A (endoplasmic reticulum oxidoreductase 1 alpha)
- RPS10 (ribosomal protein S10)
- NHSL1 (NHS like 1)
- RPL36A (ribosomal protein L36a)
- RPL7A (ribosomal protein L7a)
- MT1X (metallothionein 1X)
- PNISR (PNN interacting serine and arginine rich protein)
- RPS12 (ribosomal protein S12)
- ANKRD36 (ankyrin repeat domain 36)
- PRKAR1B (protein kinase cAMP-dependent type I regulatory subunit beta)
- MAP4K5 (mitogen-activated protein kinase kinase kinase kinase 5)
- ENOSF1 (enolase superfamily member 1)
- TAX1BP1 (Tax1 binding protein 1)
- SENP6 (SUMO specific peptidase 6)
- TCEAL4 (transcription elongation factor A like 4)
- PHLDA1 (pleckstrin homology like domain family A member 1)
- TOMM20 (translocase of outer mitochondrial membrane 20)
- VDAC1 (voltage dependent anion channel 1)
- PER1 (period circadian regulator 1)
- EBF2 (EBF transcription factor 2)
- TRPC4AP (transient receptor potential cation channel subfamily C member 4 associated protein)
- LATS2 (large tumor suppressor kinase 2)
- NBEAL1 (neurobeachin like 1)

Gene list: LB-100_NCI-H23
LB-100 perturbation in NCI-H23 cell line (Tahoe Therapeutics)
